# BRD-K29395450_PIK-93_HA1E_24_h_1.11_um

Organism: Homo sapiens
Source: Harmonizome dataset LINCS L1000 CMAP Signatures of Differentially Expressed Genes for Small Molecules
Set type: small molecule perturbation
Association: gene-small molecule associations by differential expression of gene following small molecule perturbation
Measurement: gene expression by L1000 assay

Increased expression (44):
1060P11.3, ABCA1, ADAMTS5, ADH1B, AKR1C1, AKR1C2, AKR1C3, ATP9A, BANK1, BCL11A, CD40, CD44, CDKN2A, COL1A2, COLEC12, CSRP2, DDX3Y, FABP4, HLA-C, HLA-DPA1, HSD17B6, IGFBP2, IRS2, LIMCH1, MAOA,
MOAP1, MZT2A, NETO2, PAPSS2, PDK4, PHYH, PPP3CA, PRKACB, RAB13, RNF167, SELENOP, SPOCK1, STX1A, SYT1, TCEAL9, TFPI, TMSB15A, TSPYL5, ZDHHC11

Decreased expression (77):
ACAT2, AGT, AK4, AMMECR1, AQP3, ASS1, ATF3, BIRC3, CCL2, CCL20, CFLAR, CHI3L1, CHI3L2, COL5A1, COL9A3, CXCL8, CYP51A1, DDIT4, DDX21, DEFB1, DHCR7, EDEM1, EDN1, EGF, EHD1,
ELN, FOLR1, G0S2, GLS, GRWD1, GTPBP8, HMGCS1, HOMER1, ICAM1, IGFBP3, IL32, INSIG1, ITGB2, KAZN, KLF6, KRT14, LCN2, LTF, LYZ, MSMO1, MUC16, MYO1B, NFKBIA, ORM1, PDZK1IP1,
PEG3, PI3, PRKCH, RAB11FIP1, RCAN1, RGS10, RIOX2, RRAGD, S100A7, S100A8, S100A9, SCD, SERTAD2, SFRP4, SLC39A14, SLPI, SOD2, SQLE, STK10, TFRC, TIAM1, TNFAIP3, TNFRSF21, UFM1, VEGFA,
YARS1, ZYX
